# CRCGN015_HEPG2_48H:E17

Organism: Homo sapiens
Source: Harmonizome dataset Carcinogenome Chemical Perturbation Carcinogenicity Signatures
Set type: small molecule perturbation
Association: gene-small molecule perturbation associations by differential expression of gene following small molecule perturbation
Measurement: gene expression by L1000 assay

propyl gallate 33.49 um perturbation at 48 h in HEPG2 (Carcinogenome)

Increased expression (123):
ABHD4, MTHFD2, CHIC2, MINDY1, CDPF1, ABCC5, TXNRD1, BLCAP, ITFG1, SQSTM1, TRIB3, CTSL, H2BC21, IGF2R, EMC7, AARS1, LRP10, TIPARP, ABCB6, CYP4F3, TERF2IP, SLC3A2, AKTIP, ASNS, LOC128125814,
MAP1LC3B, MAPK13, INPP1, MICALL1, YARS1, DDIT4, EIF4EBP1, SLC7A11, SLC1A4, CCPG1, RAP1GAP, SERPINE1, TMEM184B, TMEM208, TM2D1, MAFG, MAP7, HSD17B11, TRIB1, ERMP1, FCHO1, SLC67A1, NANOS3, DDB2, SARS1,
GLRX, OSBPL2, TMEM59, DNAJC12, RAB5IF, SPG11, CEPT1, BAZ2B, GPX2, ASAH1, CTSA, NCOA1, DHRS7, SMPDL3A, SHMT2, ATG2A, RBCK1, KEAP1, DDRGK1, HERPUD1, IFRD1, DERA, UBL3, CEMIP, IL22RA1,
PCK2, CEBPA, CD55, SLC1A5, OPLAH, TSKU, NUDT9, SPATA20, ABCG1, CST7, SLC7A5, NPC1, POLD4, CRADD, TMEM127, NQO1, UBAP1, WHRN, TOX3, ORMDL2, LY96, APOC1, AHCYL1, TMEM106C, CLCN3,
HMOX1, FERMT1, RNF43, FAH, CISD1, ATP6V0E1, ZFP36, RNF13, NPC2, DNAJC1, EIF4G3, RB1CC1, PHGDH, VPS4B, GARS1, ATG9A, GCNT3, LAMA5, BDH1, RETREG1, CLCC1, ACTR10, NARS1

Decreased expression (195):
CCNB1, FDFT1, CDC20, KIF20A, ERCC6L, BPHL, HMGCR, CDCA3, HMGCS1, NCK1, MCM3, PLK1, KIFC1, RPUSD2, BIRC5, NEK2, CCNB2, UBE2C, PIMREG, DLGAP5, PSME2, AURKB, SNRPA, MCM7, KIF18A,
HNRNPM, KIF4A, CENPE, TPM1, CENPI, LMNB1, CTNNAL1, IDI1, H2AZ2, CDCA8, HJURP, CDC25C, NCAPD2, MCM10, TRIP13, BTBD2, XRCC6, TUBA1B, ASPM, DEPDC1, FIRRM, STMN1, GJD3, HSPD1, CCNF,
PSMC3, SPAG5, RBMX, SRSF2, WRAP53, HSP90AB1, PAFAH1B2, PARPBP, TUBA1A, KIF22, HMMR, FEN1, MYL9, GINS4, ZNF287, TUBB4B, INCENP, CCNA2, SUV39H2, FLOT2, KIF11, PYCR3, CHAF1A, RFC2, SQLE,
GINS1, HNRNPA2B1, CDK2, TMEM97, TAF4B, MSH6, NGRN, TRMT5, FBL, TPX2, TUBA1C, HMGN2, CENPF, TTK, UBE2S, OIP5, BUB1B, BUB1, KIF23, HSPBP1, NCAPD3, PPP1R1A, POLD1, SEMA3A, HSPA4,
SDF2L1, FAIM, MKI67, DCBLD2, SF3A3, EID1, RUVBL1, HMGA2, BORA, HSPA8, TAF5, ARHGAP11A, KIF15, SRP9, HMGB2, CALB1, CHRNA5, SELE, HSP90AA1, TUBB2A, PAICS, FOXM1, PPIH, VRK1, PAFAH1B3,
NUSAP1, PLK4, THAP11, PRPF4, TUBB, PDE5A, MCM4, SRSF1, QARS1, ZNF286A, NUDC, MYEF2, ILF2, PYDC1, PRRX1, CWF19L1, HMGB1, DUT, SAMHD1, CERT1, RUVBL2, TOP2A, PLS1, ST8SIA1, NOCT,
SHQ1, KPNA2, TRDN, SLC26A4, TGFBR1, MCM5, PDIA3, RARS1, GPR176, RFC3, PLN, TM9SF3, SCN7A, WDR46, PAK1IP1, RIPK1, HTATSF1, SAFB, DHX9, MNS1, EZH2, RAI1, NDC80, CLINT1, PGAM4,
CCHCR1, ATG5, SLC39A7, NOD2, GTSE1, PHKG2, TFPI2, PPP2R5D, PTTG1, NLRP2, TPI1, HELLS, VDAC1, ERC1, CPAMD8, PSRC1, NPHS2, MSH2, CEP97, HMGN1
